Organism: Homo sapiens
Source: Harmonizome dataset CM4AI KOLF21J CRISPRi Gene Perturbation Atlas
Set type: gene perturbation
Association: gene-gene perturbation associations by differential expression of gene A following perturbation of gene B
Measurement: gene expression by RNA-seq

Increased expression (287):
MAP3K19, TMPRSS5, POU5F2, PTH2R, SOX21, ILDR1, SHISA3, EFHB, DNAH8, MLIP, DNAJC5G, ACTR3C, GOLGA6C, C1QTNF2, CCDC121, PRAP1, ENTPD2, RUMY3, TNFRSF18, GPR171, OTX1, ALOX12B, ELMOD1, CLCF1, CCDC83,
MMP26, CHRNB3, TDRD7, WFDC13, SPMIP4, MUC20, HSPB8, NHLH2, CCDC71, ZC3H11A, DEFB106B, ZNF239, SLC5A11, GRXCR2, BRINP3, EQTN, WNT3A, SH2D6, TOMM20L, HYAL3, DEGS2, LUC7L3, KCNJ4, GABRA4, PAPPA2,
GPR26, SPINT3, AVPR2, ARSI, SYCE3, LRRIQ4, NPIPA7, SPINK14, STOML1, PTK6, OXT, ATOH7, DIO1, ATP1A4, DPPA3, MROH6, FAM229A, SFTPB, NOTUM, F7, C1orf141, C1orf146, DNAAF3, GMFG, OR1L6,
RGPD1, KCNIP1, SP6, FGF22, GOLGA6L26, SAPCD1, ROPN1B, AANAT, TBC1D24, ALX4, ALX1, GOLGA6L10, SLC2A7, APOBEC3G, VASN, OR1C1, KCND1, C15orf62, SEPTIN14, STYXL2, DNAAF19, STRIT1, NOTCH2NLB, HOATZ, CLEC20A,
CFAP276, MAJIN, INSYN2B, CHCT1, FLACC1, SPACA9, ANKRD40CL, MRPL58, GATA3, PARVG, CLDN2, C4orf17, PTPRQ, SLC35D3, SCRG1, DPF3, P2RY2, KLHL34, HLF, HRH1, HMGCLL1, LDHD, CFAP74, PANX3, TNFRSF17,
WNT9B, GPR83, PABPC1L2A, SAMD14, INSRR, CFAP45, IAPP, UBXN4, TLR2, MEOX1, PSAPL1, AXDND1, HPR, NAA60, ITIH2, KRT15, S100A14, KCNS1, CYP2C18, RETNLB, PABPC4L, HSPA1L, RNASE10, RNASE11, FBP1,
CLEC4D, MAMLD1, MAB21L2, SPATA45, HSD17B13, POLE3, VAX2, RPA4, NACA2, EBF1, EBF4, UBFD1, KCNK3, KCNK9, ITGAL, MR1, DNAH14, NLRC3, NLRC4, VWA3A, BCOR, KLHL10, LAMB4, TM4SF19, MEPE,
LMX1B, CEND1, SFTA2, PDE11A, SH3KBP1, GJC2, GALNTL5, PTCH2, CFI, N4BP2L2, LDLRAD2, SOD3, PCDH12, SSC5D, ZCCHC18, EGR2, SLC31A2, KLK6, CFAP44, SAMD5, UTS2R, CALR3, AMN, PLD6, ART3,
ARSF, POTEI, JPH1, EPO, CDC42SE1, DHRS2, LKAAEAR1, CARD6, ACKR3, CYP2B6, ZNF396, ZNF534, AGBL1, TRAM1L1, CACNA2D4, TEX36, LRRC74B, TGM5, CLPSL1, KCNK17, IL32, RAB3IL1, CMTM2, FOSB, DNAH2,
RORC, SGCE, RNASE1, C11orf68, GNG8, PLEKHS1, CELA2B, GAGE10, ALDH1A1, NLRP2, IER5L, FXYD2, DAND5, SLC10A6, SCIN, FAM124A, MRPL28, KCNB1, BGLAP, GAS6, NDC1, EIF2S2, MRPL46, PTN, B4GALT6,
CTBP2, CDH26, PDCD11, ANLN, NECTIN1, NUDT16L1, ZNF134, AP3M2, ODAD2, ENHO, MRPL48, NDFIP1, MYCBP2, IRAK3, INVS, KNSTRN, CCDC90B, MPDZ, IL10RB, UHMK1, UBL7, NSMCE4A, POLD3, PRPF38A, ADCY1,
ENPP2, WARS1, RTN2, EDEM3, CREBL2, TMC7, SLC2A3, SLC25A19, HPF1, CHRNB1, VLDLR, NR2C2AP

Decreased expression (131):
LGALS3, MIA3, NUS1, ZNF337, TMEM62, ZNF548, ESYT3, LIMK2, GUCD1, MKS1, ZNF488, NCS1, NECTIN3, CCT6B, IGFLR1, CLDN15, CLDN11, TOX, MBD4, CCDC81, SULT4A1, RNF43, LCORL, HERPUD1, LIN7B,
ADAM15, ATP10A, SLC29A3, NACC1, FHOD3, DSCAM, EAF1, KLHL8, USP30, SCD5, DISP2, SLC28A1, ADCK5, SPINK2, SLC5A2, SYNDIG1L, KIAA2012, C12orf42, TMEM79, RAMP3, CSDC2, UQCRHL, MYOZ1, HNRNPA1L2, KLHL32,
PKLR, PLAC1, GPX2, MOB3C, TRPC7, ATP6V1G2, CFAP52, SLC4A3, MCMDC2, APOLD1, NMBR, MPZL2, ACE, GP1BA, CATSPERT, FAS, CERS3, MPZL1, CHMP1A, CBLN1, ZBTB32, UGDH, CENPM, TMLHE, SMAD5,
EIF4E3, CCDC25, DDX51, SIAH1, ARRB2, FRMD5, PITPNA, ZER1, TANGO2, XDH, STPG2, ANGPTL2, PSMC6, CPT1C, PHACTR2, MMP24OS, PINLYP, GPX3, RDM1, KDM4D, DDIT3, TIMP2, KMT2E, ACTR3B, SOS2,
CDC5L, KDM8, MYOCD, CRYBB1, HPSE2, SPDYE5, SOX10, C1orf226, ERV3-1-ZNF117, TMEM106A, NLGN1, ZNF608, APLF, COBLL1, ZCCHC24, TBC1D8, PEX13, CD320, H3C2, CHRM2, FBLN5, ZNF497, OSCAR, SIRT2, CDH24,
CNNM1, SLC25A53, RNF207, FBXW9, P4HB, ITGA5

Gene set: IFT80
intraflagellar transport 80. The protein encoded by this gene is part of the intraflagellar transport complex B and is necessary for the function of motile and sensory cilia. Defects in this gene are a cause of asphyxiating thoracic dystrophy 2 (ATD2). Three transcript variants encoding two different isoforms have been found for this gene.[provided by RefSeq, Jun 2010] (NCBI Entrez Gene Database, 57560)
